Organism: Mus musculus
Source: KEA3, kinase perturbations GEO library
Content: genes that change after a single kinase is perturbed (GEO study)

Genes (295):
Mef2c Tspan14 Ptpre Rfc2 Muc13 Rpp21 Tcf4 Rabac1 Atp2a3 Rpl7a Eef1b2 Maf1 Fmc1 H3f3b Laptm5 Sh3bgrl3 Myl12b Rps3a1 Atp5mj Cd93 Nrgn H2bc14 H2ac11 Junb Scamp1
Gp9 Ndufa13 Casp2 Tspan32 Cd9 Eif4a2 Insl6 Ndufa6 Igtp H3c14 Lat Wbp2 Cd81 Tmbim6 H1f2 Pla2g15 Mpl Gadd45g Pdcd4 Rpl5 Trim8 Rps13 Ndufa3 Lamp2 Hmgn2
Rpl34 Chchd7 Tsc22d3 Klk8 Tomm7 Gng5 Psmb8 Tmsb10 F2r Rpl22l1 Rnu6 Ddx3x Rpl27 Ifitm2 Selenok Paip2 Srgn Sod1 Ndufa7 Plek Lmo4 H2ac21 Ndufa2 Tax1bp1 Cst3
Arhgap45 Irgm2 Fau Cmtm7 Txnip Cox14 Dazap2 Psenen Rpl19 Mzb1 Vcl Ifngr2 Aldh2 Rgs1 Zbtb2 Pttg1ip Nfe2 Itga2b Zxda Wbp1l Cmc1 Iqgap1 Rps12 Vamp8 Tmbim4
Nisch Rbp1 Rps9 Hcst H3c13 Lyz2 Gp1bb Tmem205 Rps10 Clec2d Rpl38 Spop Pdlim1 Ctse Gvin1 Fcer1a Vezf1 Rpl36al Prr13 Cxcr4 Tbxas1 Rps6ka1 H2bc7 S100a11 Bri3
Grk2 Rps21 Vwf H2-Eb1 H2-Ab1 Il12a Ccl4 Stat3 Elf1 Slc18a2 Rab27a Adgrl4 Arl6ip1 Hp1bp3 Klf6 Edf1 Aip Ubb-ps Tmem50a Myl6 Sprr2a1 Ifi27 Rpl35a Scamp2 Tmem256
Slc2a3 Erich5 Atox1 Zfp36l1 Zfpm1 Tbca Rps5 Rhob H2-DMa Actb Sdhaf4 Vps28 Zfp36 Meis1 H2-Aa Herpud1 Atp6v1f Ssr4 Itm2b Stk4 Rnaset2b Pf4 Cd52 Emp3 Krtcap2
Cavin2 Klhl6 Sirt3 Ffar2 Samd9l Aftph Rpl24 Nupr1 H2ac7 Smim14 Rpl36a Gpr171 Rap1b Prcp Treml1 Zyx Smim11 Dpm3 Lyz1 Lamtor4 H2-DMb1 Irf2 H2ac20 Pigp Rpl37a
Wwc2 Antkmt Lmo2 Hint2 Tuba8 B2m Gnai2 Tmem40 Eif3k Cela1 Dusp1 Tap2 Lst1 H2ac10 Ier3 Fxyd5 Supt4b Rab32 Slc35d3 Hmgn3 Cox6c Gata2 Zfp362 Rhbdl2 Hyi
Zeb2 Psmb9 Ptpn18 Iqgap2 3110009E18Rik Selp Ubl5 Laptm4a H2-T23 Gp5 S100a13 Grina Mfng Ly6a Prtn3 Rpl23a Ppbp Smad4 Rps27 Tgm2 Ywhaz Rpl39 Fcer1g Ifi47 Uqcrb
Eif3f Dusp2 Pdzk1ip1 Ccnd2 Cd74 H2bc11 Rps25 H2bc9 Arhgdib Gmfg Prf1 Rps15 Sem1 Uba7 Tmsb4x H2bc15 Prkacb Rgs10 Cdc42ep3 Vkorc1 Tmem176b Cox4i1 Slc38a2 Sun2 Grcc10
Celf2 Rps20 Ndn Prkd2 Esam Plcg2 Ptma H2ac22 Psmb10 Rps7 Ypel3 Ifitm3 Nkg7 Ndrg1 Alox5ap H3c4 Myh9 H3f5 Fos Rpl23

Set: JAK2 ACTIVEMUTANT MOUSE GSE44961 SAMPLE 1949
